Organism: Homo sapiens
Source: Harmonizome dataset LINCS L1000 CMAP CRISPR Knockout Consensus Signatures
Set type: gene perturbation
Association: gene-gene associations by differential expression of gene A following perturbation of gene B
Measurement: gene expression by L1000 assay

Increased expression (250):
BASP1, IFI27, KRT7, HSPA1A, AMIGO2, MYRF, LOXL2, SLC38A1, IFIT1, PLAAT3, SLC75A1, FNDC3B, DNAJA3, PLAU, TNFRSF10B, GJA1, BIK, TNS3, XIC, PEG10, MGLL, TNFAIP2, MXRA5, PFKFB3, TPD52,
MLPH, KLK10, ISG15, TFPI2, IFI6, COL9A2, KLK11, IRS2, SPOCK1, INHBB, OLFML2A, COL6A2, MVP, DDX3X, RELB, SEMA3C, SCGB1D2, DUSP5, SCUBE2, IFI44L, IFIT3, MT2A, MYOF, EPHB2, MX2,
TSPAN15, IFIT2, BIRC3, CDKN1A, TICAM1, KRT81, PFKP, HERC6, IRF7, KBTBD11, PNMA2, SQSTM1, COL7A1, KRT14, MX1, FTH1, BCL3, MT1G, GCNT3, ZNF185, CA12, SMAD3, CXCL10, HSPB8, SCGB2A1,
DNAJC12, KLK6, HOMER3, HSPB1, DMTF1, MTUS1, IL32, HMOX1, MITF, SGCE, TPP1, COL6A1, FGF1, TJP2, CNTN1, FSCN1, GPRC5A, SPATS2L, MAN1C1, GPR137B, NLRP2, AGRN, CXCL8, GALNT7, SLC2A1,
SNAI2, RAB9A, COL5A2, GRB10, PLK2, PPFIBP2, MT1X, DHRS2, ITGA3, AOC1, ZC3H12A, CALML5, MT1H, SULT1C2, LYST, DOCK9, GGT1, SPRED2, AMDHD2, CCNB1, SST, CTSG, ANKRD10, RIN2, PALLD,
CALB1, CCNG2, OASL, NPC1, SPR, PTGES, FNBP1, IGF2BP3, RHOBTB3, ADRB2, S100A11, PLEKHM1, ACTN4, FCHO1, CLTB, LY75, CYP24A1, CYP27B1, HSPA9, GPRC5B, RUNX3, WASL, CAV1, SOX9, RHOF,
CTSL, MET, CXCL13, COL15A1, MID1, FA2H, PLEKHA5, ALCAM, PLOD3, EZR, ABCG1, CTNND1, MT1E, IFI44, AIM2, RTN2, ENPP2, SAMD9, PLAT, TENT5A, PLPP2, RBM47, CLIP2, AMOTL2, ZMYM2,
LYPD3, RGS2, DNAJB2, JAG1, HOXB6, DUSP10, PHLDA2, ASS1, SPATA20, TUFT1, FAM50A, AHNAK, IGFBP4, EPB41L4B, KLF4, CRYBG1, ZEB1, ACTN1, LIMCH1, PDGFD, OGT, HSPA2, TNIP1, IL6, SLC31A2,
TFRC, SAMD4A, MBNL2, DAPK1, ITGAV, SPON1, ETHE1, PGGHG, FSTL1, OAS3, MTCL1, SP110, FGFR1, TUBA4A, LAMB3, UPP1, H1-2, C14orf132, JUNB, CTSD, ATF7IP, STAB1, SMPDL3A, GOLIM4, RAMP1,
FOXO4, CST6, ADAM8, RSAD2, TUBB6, GADD45A, PLAAT4, WWC1, DST, KLK8, NAT1, OPTN, ANGPTL2, SLC39A14, BCAS1, DEFB1, CTSK, TM9SF3, RGS13, TRIB3, PRSS3, IGF1R, GRAMD2B, EPHA2, LPAR1

Decreased expression (250):
GAPDH, MGP, RPS4Y1, LTF, NTS, TSPYL5, GSTA1, USP7, GLUL, NUSAP1, CD52, PRDX2, AUTS2, NRGN, NELL2, NPTX2, SERPINF1, CES1, FHL1, GTPBP8, CD2, NRN1, FGG, HBB, SNCA,
RPIA, POLE2, AKAP7, NDN, LTA4H, OLFM1, KRT13, KDM5D, ZBTB16, USP13, TMEM14B, SLC47A1, LTBP1, RNASE6, RAB4A, SPC25, ACAT2, EIF1AY, C7, MPZL2, NPY1R, NME4, SCGB1A1, NUDT11, NR2F2,
ORM1, SNX10, LARS1, CPVL, OGFOD1, GRB14, HMGN3, THYN1, THAP11, AHSG, APOB, ADI1, SERPINA3, AKR1C2, PLN, SFTPD, LYZ, SORBS2, CHEK2, WIF1, ZNF652, ID4, OIP5, KIF20A, TSPYL1,
SDC2, SIRT3, IGFBP2, GPC3, NREP, CLIC1, CADPS2, HNRNPA0, SLC37A4, ARG2, TMSB15A, APOA1, NGRN, A2M, GREB1, TMT1A, GIMAP6, HMGN4, MYH11, ZW10, APOA2, IGFBP5, LSM2, FZD6, TRPS1,
CACNA2D2, CCNA2, CCR2, PAK1IP1, NQO2, SOX11, SFTPA2, PGD, NUDT3, DCAF10, SPRR3, PER1, FCER1A, PSRC1, ITIH2, TAGLN, IFT52, PRKD3, F3, PAK1, TIMP3, HAT1, UAP1, IGSF6, AKIRIN1,
STEAP1, TSPAN6, CTSZ, FABP1, RBM3, SSR1, ICAM2, PRKAR2B, ASH2L, HMGB2, NMT2, NUCKS1, SRSF7, GPX7, PRKCQ, ADK, POMZP3, MAP2K6, GALNT11, BRD2, ING3, NEK2, APOH, PPBP, ZNF274,
GTF2H5, PCYOX1, MOCOS, TBC1D16, ISYNA1, MS4A4A, PRKRA, ODC1, CCNF, AKR1C1, HMGB3, TMEM204, HSPB7, POLB, CCDC69, FMO3, RPL13, GGH, SUMO3, RPS5, ITM2A, ACYP2, ANG, DEK, BPIFA1,
MEF2C, CD302, BAX, SIRT5, SV2A, RPL10A, GNB1, NIP7, GCA, PEX11A, BIRC5, MECOM, CPB2, RWDD1, FAM149A, FLOT2, CPM, DCXR, MSMB, ATP8B1, DAXX, NKX3-1, ZBED8, GSTT1, TPGS2,
DHCR7, COBLL1, FOXJ2, KLHL23, NCAPD3, POLR2C, CD48, PCK2, DDAH2, PSPH, MYL9, SEPHS1, SLC2A3, CD300A, ADCY1, ST6GAL1, ITGAE, ERG28, NUDT21, LPAR6, LGALS13, ATF1, STT3A, STK16, RGCC,
MAGT1, RTN1, GTSE1, PIMREG, SERPIND1, NOTCH3, TGIF2, SSBP2, ZNF329, EDN1, MYH10, ALB, SHOX2, TMEM231, APOM, BCLAF1, VSNL1, PPP1CB, RSL24D1, ADAT1, ASGR2, ADH7, RNF130, TREM1, AGL

Gene list: SRF
serum response factor (c-fos serum response element-binding transcription factor). This gene encodes a ubiquitous nuclear protein that stimulates both cell proliferation and differentiation. It is a member of the MADS (MCM1, Agamous, Deficiens, and SRF) box superfamily of transcription factors. This protein binds to the serum response element (SRE) in the promoter region of target genes. This protein regulates the activity of many immediate-early genes, for example c-fos, and thereby participates in cell cycle regulation, apoptosis, cell growth, and cell differentiation. This gene is the downstream target of many pathways; for example, the mitogen-activated protein kinase pathway (MAPK) that acts through the ternary complex factors (TCFs). Two transcript variants encoding different isoforms have been found for this gene. [provided by RefSeq, May 2014] (NCBI Entrez Gene Database, 6722)
Link: https://ncbi.nlm.nih.gov/gene/6722
